# MGS493 Human male protein intake 0pt75g per kg vast lat age63to79y v age21to43y GSE9419

Organism: Homo sapiens
Source: Enrichr library SysMyo Muscle Gene Sets
Set type: genes differentially expressed in disease samples or models against controls
Resource: http://sys-myo.rhcloud.com/

Up-regulated or higher (145):
- ABLIM2 (actin binding LIM protein family member 2)
- ACTN1 (actinin alpha 1)
- ADAMTSL4 (ADAMTS like 4)
- AK4 (adenylate kinase 4)
- ANAPC16 (anaphase promoting complex subunit 16)
- AP2A2 (adaptor related protein complex 2 subunit alpha 2)
- ASB1 (ankyrin repeat and SOCS box containing 1)
- ATP1B1 (ATPase Na+/K+ transporting subunit beta 1)
- ATP1B4 (ATPase Na+/K+ transporting family member beta 4)
- ATP7B (ATPase copper transporting beta)
- BPIFB1 (BPI fold containing family B member 1)
- C12orf57 (chromosome 12 open reading frame 57)
- C12orf75 (chromosome 12 open reading frame 75)
- CACNG1 (calcium voltage-gated channel auxiliary subunit gamma 1)
- CCDC9B (coiled-coil domain containing 9B)
- CCN2 (cellular communication network factor 2)
- CEBPB (CCAAT enhancer binding protein beta)
- CNNM4 (cyclin and CBS domain divalent metal cation transport mediator 4)
- COL21A1 (collagen type XXI alpha 1 chain)
- CPSF7 (cleavage and polyadenylation specific factor 7)
- CRIM1 (cysteine rich transmembrane BMP regulator 1)
- CRIM1-DT (CRIM1 divergent transcript)
- CRYM (crystallin mu)
- CSAD (cysteine sulfinic acid decarboxylase)
- CWF19L2 (CWF19 like cell cycle control factor 2)
- CYP4X1 (cytochrome P450 family 4 subfamily X member 1)
- DCLRE1A (DNA cross-link repair 1A)
- DGKQ (diacylglycerol kinase theta)
- ENC1 (ectodermal-neural cortex 1)
- EP400 (E1A binding protein p400)
- ERBIN (erbb2 interacting protein)
- ETS2 (ETS proto-oncogene 2, transcription factor)
- FEZ2 (fasciculation and elongation protein zeta 2)
- FHIP2B (FHF complex subunit HOOK interacting protein 2B)
- FMNL2 (formin like 2)
- GABPB2 (GA binding protein transcription factor subunit beta 2)
- GAL3ST1 (galactose-3-O-sulfotransferase 1)
- GPATCH8 (G-patch domain containing 8)
- GREB1L (GREB1 like retinoic acid receptor coactivator)
- GRTP1 (growth hormone regulated TBC protein 1)
- H3-3B (H3.3 histone B)
- HMGXB4 (HMG-box containing 4)
- HNRNPU (heterogeneous nuclear ribonucleoprotein U)
- HOPX (HOP homeobox)
- HPRT1 (hypoxanthine phosphoribosyltransferase 1)
- HSPA1A (heat shock protein family A (Hsp70) member 1A)
- IL33 (interleukin 33)
- JAZF1 (JAZF zinc finger 1)
- KANSL1 (KAT8 regulatory NSL complex subunit 1)
- KB-1460A1.5
- KHDC4 (KH domain containing 4, pre-mRNA splicing factor)
- LARP4B (La ribonucleoprotein 4B)
- LCOR (ligand dependent nuclear receptor corepressor)
- LDAF1 (lipid droplet assembly factor 1)
- LGI1 (leucine rich glioma inactivated 1)
- LRP1B (LDL receptor related protein 1B)
- LRRK2 (leucine rich repeat kinase 2)
- MAMSTR (MEF2 activating motif and SAP domain containing transcriptional regulator)
- MAN2A1 (mannosidase alpha class 2A member 1)
- MAP3K7CL (MAP3K7 C-terminal like)
- MIR1-1HG (MIR1-1 host gene)
- MIR133A1HG (MIR133A1 host gene)
- MIR29B2CHG (MIR29B2 and MIR29C host gene)
- MIR570HG (MIR570 host gene)
- MORF4L2 (mortality factor 4 like 2)
- MTURN (maturin, neural progenitor differentiation regulator homolog)
- MYH6 (myosin heavy chain 6)
- MYH7B (myosin heavy chain 7B)
- MYH8 (myosin heavy chain 8)
- MYL6B (myosin light chain 6B)
- MYLK3 (myosin light chain kinase 3)
- MYO9A (myosin IXA)
- MYOM2 (myomesin 2)
- MZT2B (mitotic spindle organizing protein 2B)
- NAA16 (N-alpha-acetyltransferase 16, NatA auxiliary subunit)
- NENF (neudesin neurotrophic factor)
- NOSIP (nitric oxide synthase interacting protein)
- NSMCE4A (NSE4A component of SMC5/6 complex)
- NT5C2 (5'-nucleotidase, cytosolic II)
- NUSAP1 (nucleolar and spindle associated protein 1)
- PABIR2 (PABIR family member 2)
- PCNT (pericentrin)
- PDLIM3 (PDZ and LIM domain 3)
- PER3 (period circadian regulator 3)
- PHIP (PHIP subunit of CUL4-Ring ligase complex)
- PIDD1 (p53-induced death domain protein 1)
- PLAT (plasminogen activator, tissue type)
- PLPPR3 (phospholipid phosphatase related 3)
- PM20D2 (peptidase M20 domain containing 2)
- POLR2A (RNA polymerase II subunit A)
- POT1 (protection of telomeres 1)
- PPDPF (pancreatic progenitor cell differentiation and proliferation factor)
- PRKRIP1 (PRKR interacting protein 1)
- PRNP (prion protein (Kanno blood group))
- PRPF39 (pre-mRNA processing factor 39)
- PSMC2 (proteasome 26S subunit, ATPase 2)
- PWWP3B (PWWP domain containing 3B)
- RALGAPA1 (Ral GTPase activating protein catalytic subunit alpha 1)
- RALYL (RALY RNA binding protein like)
- RBM24 (RNA binding motif protein 24)
- RBM26 (RNA binding motif protein 26)
- RBM6 (RNA binding motif protein 6)
- RP1-28O10.1
- RP11-127B20.2
- RP11-172H24.4
- RP11-296O14.3
- RP11-434B12.1
- RP11-486O13.5
- RP11-658F2.8
- RPL35A (ribosomal protein L35a)
- SELENOK (selenoprotein K)
- SELENOM (selenoprotein M)
- SEMA4F (ssemaphorin 4F)
- SKAP2 (src kinase associated phosphoprotein 2)
- SLC38A2 (solute carrier family 38 member 2)
- SLC7A2 (solute carrier family 7 member 2)
- SLC8A3 (solute carrier family 8 member A3)
- SMAD3 (SMAD family member 3)
- SNHG19 (small nucleolar RNA host gene 19)
- SRSF10 (serine and arginine rich splicing factor 10)
- SSBP3 (single stranded DNA binding protein 3)
- SUGP1 (SURP and G-patch domain containing 1)
- TAF4 (TATA-box binding protein associated factor 4)
- TEDC1 (tubulin epsilon and delta complex 1)
- TES (testin LIM domain protein)
- TESK2 (testis associated actin remodelling kinase 2)
- TJP2 (tight junction protein 2)
- TLN2 (talin 2)
- TMEM237 (transmembrane protein 237)
- TMEM245 (transmembrane protein 245)
- TMEM260 (transmembrane protein 260)
- TPPP3 (tubulin polymerization promoting protein family member 3)
- TRAP1 (TNF receptor associated protein 1)
- UBA2 (ubiquitin like modifier activating enzyme 2)
- UNC13B (unc-13 homolog B)
- USP48 (ubiquitin specific peptidase 48)
- USP54 (ubiquitin specific peptidase 54)
- UTY (ubiquitously transcribed tetratricopeptide repeat containing, Y-linked)
- VEGFD (vascular endothelial growth factor D)
- VPS13A (vacuolar protein sorting 13 homolog A)
- XPO4 (exportin 4)
- XPO6 (exportin 6)
- ZBTB20 (zinc finger and BTB domain containing 20)
- ZFHX3 (zinc finger homeobox 3)
- ZNF853 (zinc finger protein 853)

Study: GSE9419
